Prevalent N6-Methyldeoxyadenosine Mammalian Mitochondrial GSE102670 1
Homo sapiens, Enrichr library RNAseq Automatic GEO Signatures Human

Study: GSE102670
Set type: genes differentially expressed between conditions of a GEO RNA-seq study

Up-regulated or higher (250):
ABCB6, ABCE1, ABHD18, AC008753.3, AC016739.2, AC068134.10, ADI1, ALDH1L1, ANP32B, ANP32E, AP1S3, APOLD1, ARHGEF39, ARPC4-TTLL3, ASF1A, ATAD1, ATP5MC3, ATP5MF, ATP6V0E1, ATRX, BLOC1S5, BRIX1, BZW2, C14orf39, C1GALT1C1,
CASP2, CCDC122, CCT8, CD47, CEBPZ, CELF1, CEP97, CFAP53, CHD1L, CHKB-CPT1B, CHMP3, CHTOP, CICP16, CISD1, CLYBL, COG2, COPS9, CUTC, CYB5A, CYP3A5, DCUN1D1, DDOST, DDX3X, DENND2A, DHX9,
DSTN, EBP, EIF2S2, EIF3H, EIF4A1, EPS15, ERAP2, ERH, ETNPPL, EXTL2, FAM111A, FBXW4P1, FCRL2, FO538757.1, FOCAD, FSD1L, GAR1, GFM1, GFM2, GLB1, GNAI3, GNG5, GNRHR2P1, GPBP1, GPX8,
GTF3C6, GTPBP4, H3-3A, HARBI1, HIKESHI, HMGB1P5, HMGB2, HMMR, HNRNPA3, HNRNPH3, HNRNPR, HSPA12B, HSPD1, HYKK, IFT25, IGHVII-44-2, ILF2, INTS13, IP6K2, KANSL1L, KIAA0232, KIAA2012, KYAT3, LDHA, LIPA,
LITAF, LSM3, LYSMD3, MASP2, MED6, MEIOC, MEIS2, METTL14, METTL17, MGA, MRE11, MRPL16, MRPL42, MRPS5, MT-ATP6, MT-CO1, MT-CO2, MT-CO3, MT-CYB, MT-ND2, MT-ND4L, MTERF4, MTREX, MTRNR2L12, NCALD,
NDUFV2P1, NEDD8, NEMP2, NMD3, NOL11, NOP56P1, NR2C1, NSUN4, NUDT5, OBI1, ODF2L, ODR4, ORMDL2, OVGP1, PBK, PCDHB1, PCYT1A, PDCD4, PGM2, PLAGL2, PLP2, PNN, POLE3, POLR1H, POLR2D,
PORCN, PRRG3, PSEN1, PSG2, PSMD7, PSME1, PTDSS1, R3HCC1L, RAB11FIP1P1, RAB30, RAP1A, RAP1B, RAP1GDS1, RBBP4, RBM25, RBPJ, REEP5, RNASEK-C17orf49, RNF5, RP11-108O10.8, RP11-15G8.1, RP11-15K19.2, RP11-296A18.5, RP11-561C5.4, RP11-641D5.1,
RP11-96C23.11, RP5-864K19.6, RPL23A, RPL36AL, RPL3P4, RPL6P27, RPP30, RPS12, RPS24, RPS26, RPSAP19, RSRC2, S100A10, S100A11, SC5D, SCAND3, SENP3-EIF4A1, SEPTIN6, SKP1, SLC25A11, SLC25A13, SLC35B3, SLC38A6, SMIM11, SNRNP35,
SNRPA1, SNRPD1, SRSF3, SRSF5, SRSF7, SSBP1, SSR2, ST13, SUMO2, TADA2A, TCEA1P2, TFB2M, TIGAR, TMA7, TMED10, TMED7-TICAM2, TMEM126A, TMEM242, TOE1, TOMM22, TOMM7, TOP3BP1, TRMT10C, TRMT5, TTLL7,
TUBB2B, TUBBP10, TVP23A, TWF1, UBE2A, UBE2E1, UBE2V1, UGP2, UPF3B, UQCRHL, UTP20, VAMP8, VBP1, VPS53, XRCC5, YIPF6, ZC3H13, ZFR, ZNF230, ZNF24, ZNF326, ZNF521, ZNF761, ZNF766, ZNF852

Down-regulated or lower (250):
ABHD14A-ACY1, ABHD17AP1, AC009945.4, AC012314.1, AC012314.2, AC012314.3, AC012314.4, AC012314.5, AC012314.6, AC037459.4, AC093724.2, AC127070.1, ACSL5, AL358113.1, ALAD, AMDHD1, APOBEC3A, ARL2, ATP5F1D, ATP5MF-PTCD1, AVEN, B3GLCT, BACE1, BAP1, BATF2,
BBS5, BMAL2, BMP1, BOK, C15orf40, C19orf33, C1orf122, C1orf50, CAMK1D, CASK, CDHR3, CENPT, CFAP68, CFI, CHAD, CHPT1, CIDEB, CNOT7, COA4, COX6B1, CRB3, CRYBB2, CSPG4P5, CTD-2192J16.22, CTNNBIP1,
CXXC1P1, CYBA, DBF4, DCAF8L2, DDX12P, DHDDS, DMAP1, DND1, EFHD1, EFHD2, EGFR, EID2, EIF3K, EIF4A3, FBXO11, FCRLB, FEM1AP1, FUCA2, FZD2, GALR2, GAREM1, GCLC, GLB1L2, GPIHBP1, GPN1,
GPR35, GTF2IRD2B, HHAT, HLTF, HMG20B, HS2ST1, HSH2D, HSPBP1, ICAM4, IFI35, IFRD2, IQGAP3, ITGB3BP, KB-226F1.4, KCMF1, KCNAB3, KIF17, LACTB, LAMTOR1, LCAT, LGALS1, LGR4, LINS1, LLNLF-173C4.2, LRP5L,
LRRC58, LST1, MAGEA6, MAP1LC3B2, MAP3K2, MAPK1, MAPKAPK2, MARCKS, MCMBP, MDK, MECOM, MEGF9, MFAP3L, MICOS10-NBL1, MID2, MRPL23, MRPL50, MRPS28, MRPS30, MRTFA, MTHFD2, MVK, MXRA7, NAA38, NBPF20,
NBPF26, NDUFC2-KCTD14, NEURL2, NHERF1, NOSIP, NOTCH2NLA, NOTUM, NPEPL1, NPIPB5, NRBF2P3, NSMCE4A, NUDT14, NUTM2A, PAFAH1B1, PAFAH2, PANK2, PAPOLA, PCP2, PCSK9, PFAS, PHB1, PHKA1, PI4K2B, PIGW, PIMREG,
PIN1, PKNOX2, PLD6, PMS1, PMS2P3, PNO1, POTEE, PPP1R35, PPP2CB, PPP2R3B, PPP2R5A, PSMB3, PSMC1P1, PTH2, PXK, PYCR1, PYURF, RAB33B, RABAC1, RAET1L, RBM22, RHBDL2, RNPEP, RP11-192H23.4, RP11-22B23.1,
RP11-234A1.1, RP11-286N22.8, RP11-475I24.9, RP11-552F3.12, RP11-571M6.15, RP11-615J4.4, RP11-831H9.11, RP11-834C11.12, RP11-83M16.3, RP11-977G19.10, RPL9P8, RPS15P5, RPS18P12, RPS20P21, RPSA2, RRM2, RRP7BP, RTN4, SBDS, SCAMP3, SERBP1, SHISA9, SKOR1, SLC38A9, SMCHD1,
SNX9, SOS2, SPDEF, SPPL3, SPRED1, SSNA1, STK26, SYAP1, TBC1D3I, TBL3, TCAF1P1, TERF1, TIMCC, TMEM14B, TMEM191B, TONSL, TOP6BL, TRAM1, TRIM73, TRIT1, TRPM7, TSSK4, TXNRD3, TYMP, UBAP1L,
UBE2G1, UBE2H, UGCG, UGGT2, UQCR11, URGCP-MRPS24, USP43, UTP18, UTS2B, VPS28, VPS35L, WDR45, XK, XXBAC-BPG248L24.12, YBX3, YIPF2, YJU2, YY1, ZFP90, ZNF335, ZNF713, ZNF747, ZNF749, ZNF792, ZNF860
